WDFY4
Homo sapiens, Harmonizome dataset LINCS L1000 CMAP CRISPR Knockout Consensus Signatures

WDFY family member 4.  (NCBI Entrez Gene Database, 57705)

Link: https://ncbi.nlm.nih.gov/gene/57705
Set type: gene perturbation
Association: gene-gene associations by differential expression of gene A following perturbation of gene B
Measurement: gene expression by L1000 assay

Increased expression (250):
TSPAN7, C7, CASP10, PLN, POLE2, ARID4A, HBB, CPVL, RBM3, TMSB15A, TSPYL5, SNX10, BIRC5, PRIM1, NIPSNAP2, RPA3, SMC1A, SUB1, DPYSL3, DLGAP5, ESR1, FRZB, SPARC, RNF144A, SRPX,
OLFM1, FBLN5, MAD2L1, ALDH1A2, SPARCL1, NUSAP1, GIMAP6, NSL1, CCNA2, MB, SELL, DPYD, TAGLN, CDCA4, ANXA6, TNFSF13B, AKAP7, HADHA, OIP5, PDLIM3, NEK2, AKR7A2, CFI, NUP37, POLE3,
TXNDC9, TMEM14B, GINS2, MYBPC1, THYN1, CXCL12, HMMR, HOXC6, FANCI, PCSK1N, CBR3, ADH1B, TMEM38B, LSM5, TNNT1, GLB1L2, TRIM14, CEP15, STEAP1, PDLIM5, MCM6, GIMAP4, IDH2, OGN, DES,
NCAPD3, NPTX2, TIMM9, WT1, SPC25, MGP, DCXR, NIBAN1, RLIG1, DMAC2L, SLN, IGFBP2, PSPH, NEFH, PEX11A, COL4A3, ELOVL6, UNG, ECI2, PRPF4, GNPTAB, LRRC17, LGALS1, GREB1, NUCKS1,
RAD51AP1, CSGALNACT1, FHL1, RNASE6, ABHD10, NMU, CNIH1, LACTB2, CETN2, GLB1, AQP1, TSPYL4, LDB3, MAOB, SKIC8, CPOX, USP1, SYT1, CSRP3, ESD, PSRC1, SALL2, DYRK4, RPS5, HYOU1,
ARG2, HERC5, MLF1, PSAT1, CDC20, SEC23A, RMI1, TATDN2, MYOT, MYL2, DLK1, TNNC1, KLHL41, KIF20A, COMMD8, AGPAT5, EAPP, SFRP4, NPY, LST1, RTN1, AK4, TSNAX, PKIA, VCAN,
CDKN3, GNG10, UNC119B, GAS1, EDNRA, RGS10, TRMT5, DSCC1, CHRDL1, CA3, RFC3, GEMIN2, MYH2, NEIL3, RAD54B, ZW10, PRKACB, IMPACT, PDGFC, PRC1, CILP, CCNB2, PIMREG, PPP3CB, CDT1,
HMGB2, ZFPM2, DCK, SLC35A3, EIF4EBP1, PBK, MCUB, EPAS1, TCF21, NRN1, SMC2, SLC2A4RG, TMEM106B, CDC45, CYP1B1, KCTD12, VRK1, ARL2BP, RPA2, TRIP13, ASF1B, COL10A1, MYL1, NUDT11, SMPX,
GLIPR1, ACTN2, LRRC40, CCNE2, NDN, ATAD2, AEBP1, ITM2A, VBP1, RNASEH2A, KIF15, C1orf54, LIPT1, DHX40, EEF1A2, PPP1R3C, ANGEL2, CEP55, SHCBP1, BUB1, FGFR3, FBXO5, GTPBP8, ARHGAP6, RAD51,
GSTM3, OXCT1, RRM2, DUT, KIF11, SELENOW, ICAM2, COPS4, ANKS1B, CD302, TMEM106C, EXOSC9, DCN, SLC25A15, CDC7, FKBP3, PEG3, MOCS2, DPYSL2, HS3ST1, LSM2, PLAT, ITGB3BP, UXT, NDUFA5

Decreased expression (250):
KRT7, DSP, NEAT1, MVP, CDKN1A, HSPA1A, HMOX1, FNDC3B, RND3, CTSA, H2BC5, PLPP2, SOX9, TENT5A, CHP1, KLF6, KLF5, PLAAT3, PERP, POU2AF1, KLF4, SPATS2L, JMJD6, FTH1, GADD45A,
IFI27, AMDHD2, SATB2, MIR22HG, BTG1, MCM2, TACSTD2, IGF2R, MET, TOX3, MGLL, NEU1, DUSP4, EZR, SLC38A1, SH3BP4, IER5, H2BC12, KIF5B, AGAP1, CEACAM6, ADAM10, DUSP5, SMAD7, PPARG,
NAV2, ACTN4, KRT23, BIK, PKD1P1, SGK1, H1-2, LAMB3, H2AC6, S100A11, FHL2, CST1, AKR1C2, CXCL13, SIK1, ZNF91, DST, PPFIBP2, SNRNP70, BCL3, TNFRSF12A, MINK1, SOX4, PLCB4, PILRB,
LIMCH1, BRD4, NPIPA1, CTSD, CXADR, CEACAM1, ZMAT3, NFKBIA, DOCK9, MICAL1, PLIN2, STC1, PLXND1, DNAJA1, CITED2, LMNA, EIF6, KRT17, SCD5, HSD17B2, ASPH, PLXNA1, PLK2, TAP1, STAP2,
GPNMB, CXCL8, PLPP3, DNAJB2, STAT1, FAM50A, KRT8, SQSTM1, GRAMD2B, PNN, S100P, TSC22D2, JUP, SPATA20, RELB, GBA1LP, CDA, RRAGC, STX4, LHFPL2, TFRC, PRSS23, HTATIP2, GAREM1, COL7A1,
RIN2, CLTB, INHBB, BMP2, ITGA6, TNFRSF10B, SERPINB5, MAN2A1, RSRP1, SUSD6, MLPH, STX1A, MYLIP, AKAP9, WSB1, LYN, TPST2, MAPK6, IPO13, RSRC2, RHBDF1, GPX2, TYMP, TGFA, EPS8,
AUTS2, APOL1, FARP1, DUSP10, GOLGA8A, NRCAM, SDC4, ACSL5, CTNND1, VEGFA, CHST2, TRIB1, IRS2, GOLIM4, RALGDS, KRT18, SLC75A1, SNAI2, ZNF281, PPP1R15A, PLXNB2, GSN, LYST, CHKA, H2BC9,
SLC20A1, ZMYND8, TBX3, CA2, GRN, ANGPTL4, MYOF, UPK1B, KCNJ15, STX3, CXCL9, PDLIM1, INPPL1, SPRY2, MYO1E, EPS8L2, DDA1, PAX5, CEBPB, MYO6, KIAA0930, KRT19, FOSB, AREG, CD55,
CDK5RAP3, TRIP6, AZGP1, PHLDA2, KRT14, RNF167, CA12, TP53BP2, SLC14A1, HMGA1, GLRX, INSR, CLCN7, LGALS4, CDC34, C21orf91, DHDDS, GNA11, TRIO, AKR1C1, CCNL2, SWAP70, CLIC4, MTCL1, ATP1B1,
LRPAP1, JAG1, VGLL4, CLDN4, PMAIP1, ZBTB38, ISG15, UCP2, DDX3Y, TIPARP, PINK1, INHBA, TICAM1, NXF1, QSOX1, OPN3, KANK1, RGCC, MYH9, LRRC1, MFSD1, MARCHF6, KLHL24, DUSP2, NPC1
